14d PHE
Rattus norvegicus, Enrichr library TG GATES 2020

Set type: genes differentially expressed in rat or human cells and tissues after a compound
Resource: https://toxico.nibiohn.go.jp/english/

Genes (87):
- 2610008E11Rikl (RIKEN cDNA 2610008E11 gene like)
- Abcc3 (ATP binding cassette subfamily C member 3)
- Abcc9 (ATP binding cassette subfamily C member 9)
- Abcg5 (ATP binding cassette subfamily G member 5)
- Abcg8 (ATP binding cassette subfamily G member 8)
- Acat2 (acetyl-CoA acetyltransferase 2)
- Acyp2 (acylphosphatase 2)
- Adamts1 (ADAM metallopeptidase with thrombospondin type 1 motif, 1)
- Adh1c (alcohol dehydrogenase 1C (class I), gamma polypeptide)
- Alas1 (5'-aminolevulinate synthase 1)
- Aldh1a1 (aldehyde dehydrogenase 1 family, member A1)
- Aldh1a7 (aldehyde dehydrogenase family 1, subfamily A7)
- App (amyloid beta precursor protein)
- Arpc4 (actin related protein 2/3 complex, subunit 4)
- Arsb (arylsulfatase B)
- Ca2 (carbonic anhydrase 2)
- Ccn2 (cellular communication network factor 2)
- Cebpb (CCAAT/enhancer binding protein beta)
- Creg1 (cellular repressor of E1A-stimulated genes 1)
- Crym (crystallin, mu)
- Cxcl1 (C-X-C motif chemokine ligand 1)
- Cyp7a1 (cytochrome P450 family 7 subfamily A member 1)
- Cystm1 (cysteine-rich transmembrane module containing 1)
- Dhfr (dihydrofolate reductase)
- Dusp5 (dual specificity phosphatase 5)
- Dusp6 (dual specificity phosphatase 6)
- Dyrk2 (dual specificity tyrosine phosphorylation regulated kinase 2)
- Echdc1 (ethylmalonyl-CoA decarboxylase 1)
- Foxa3 (forkhead box A3)
- Gpx2 (glutathione peroxidase 2)
- Gsta3 (glutathione S-transferase alpha 3)
- Gstm3 (glutathione S-transferase mu 3)
- H6pd (hexose-6-phosphate dehydrogenase (glucose 1-dehydrogenase))
- Ier3 (immediate early response 3)
- Ier5 (immediate early response 5)
- Ifrd1 (interferon-related developmental regulator 1)
- Igfbp1 (insulin-like growth factor binding protein 1)
- Il1a (interleukin 1 alpha)
- Il6r (interleukin 6 receptor)
- Inhba (inhibin subunit beta A)
- Insig1 (insulin induced gene 1)
- Insig2 (insulin induced gene 2)
- Ip6k2 (inositol hexakisphosphate kinase 2)
- Irf1 (interferon regulatory factor 1)
- Irf2bp2 (interferon regulatory factor 2 binding protein 2)
- Klf3 (KLF transcription factor 3)
- Lgsn (lengsin, lens protein with glutamine synthetase domain)
- Lox (lysyl oxidase)
- Lpin1 (lipin 1)
- Lrat (lecithin retinol acyltransferase)
- Me1 (malic enzyme 1)
- Mfsd2a (MFSD2 lysolipid transporter A, lysophospholipid)
- Mnd1 (meiotic nuclear divisions 1)
- NAT8F6
- Nfkbia (NFKB inhibitor alpha)
- Nfkbiz (NFKB inhibitor zeta)
- Per2 (period circadian regulator 2)
- Plk2 (polo-like kinase 2)
- Pmvk (phosphomevalonate kinase)
- Proser2 (proline and serine rich 2)
- Prtg (protogenin)
- Rasgef1b (RasGEF domain family, member 1B)
- Rchy1 (ring finger and CHY zinc finger domain containing 1)
- Rnd3 (Rho family GTPase 3)
- Sectm1b (secreted and transmembrane 1B)
- Slc25a25 (solute carrier family 25 member 25)
- Slc34a2 (solute carrier family 34 member 2)
- Sox7 (SRY-box transcription factor 7)
- Spring1 (SREBF pathway regulator in golgi 1)
- Sri (sorcin)
- Stac3 (SH3 and cysteine rich domain 3)
- Tbc1d9 (TBC1 domain family member 9)
- Tmem150c (transmembrane protein 150C)
- Tmem163 (transmembrane protein 163)
- Tmem9 (transmembrane protein 9)
- Tob2 (transducer of ERBB2, 2)
- Tp53inp1 (tumor protein p53 inducible nuclear protein 1)
- Tsc22d1 (TSC22 domain family, member 1)
- Tsc22d3 (TSC22 domain family, member 3)
- Tsku (tsukushi, small leucine rich proteoglycan)
- Ugt2a1 (UDP glucuronosyltransferase family 2 member A1)
- Ugt2b1 (UDP glucuronosyltransferase 2 family, polypeptide B1)
- Usp2 (ubiquitin specific peptidase 2)
- Xiap (X-linked inhibitor of apoptosis)
- Zdhhc23 (zDHHC palmitoyltransferase 23)
- Zfp189 (zinc finger protein 189)
- Zfp354a (zinc finger protein 354A)
